Gene set: Downregulated Target Hbp1 Hdac GSE95189 3
Species: Homo sapiens
Database: Enrichr library RNAseq Automatic GEO Signatures Human
Study: GSE95189
Set type: genes differentially expressed between conditions of a GEO RNA-seq study

Up-regulated or higher (250):
ABCG4, ABI3BP, ABTB1, ACACB, ACKR1, ACSF2, ADAMTS9, ADCY1, AGAP1, AHRR, ALS2CL, AMY2B, AOPEP, APBA1, ATF4, ATOSB, ATP1A3, ATP1B2, AZGP1, BCAN, BCORL1, BMF, C20orf96, CADM3, CALCOCO1,
CALCOCO2, CAMK1G, CAMK2G, CAPN12, CBX7, CCDC183, CCNB1IP1, CD74, CDK18, CEBPB, CELF3, CELF6, CERS4, CHRM4, CLIP2, CLIP3, CLMN, CLSTN3, CNN2, COL5A1, CORO6, CRTAC1, CTDSP2, CTNND2, CTSB,
CTSF, CTSH, CYB5R1, DACT3, DDIT3, DEPP1, DHRS2, DISP1, DLG4, DLX4, DOCK6, DQX1, EFHD1, EFNA3, EFNB3, EIF1, EML2, ENGASE, EPAS1, EPOR, ETNK2, FAXDC2, FBXO44, FCHO1, FER1L4,
FEZ1, FGF1, FGF11, FHAD1, FNDC5, FOXO4, FSTL4, GAB2, GABARAPL1, GDAP1L1, GDPD5, GFPT2, GIPR, GNG7, GOLGA7B, GPR176, GSDMB, GSN, GSTM2, H1-2, HDAC5, HDAC9, HEBP1, HID1, HLA-E,
HMOX1, HPCAL4, HSPB8, IFRD1, IGBP1, IGFBP3, IRF6, ITGA7, ITM2C, KCNB1, KCNC1, KCNIP2, KCNJ9, KCNK3, KCNN1, KIF13B, KIZ, KLHDC8B, L1CAM, LAMB2, LARP6, LGI1, LMBR1L, LRP10, LRRC3,
MAFG, MAPRE3, MARK4, MEF2D, MTURN, MUC3A, MVP, MYOM2, NAT16, NATD1, NCAM2, NDRG1, NDRG2, NHSL3, NIM1K, NIPAL3, NOA1, NPTXR, NR1D1, NRN1, NUDT16, NYNRIN, OPTN, PBXIP1, PCBP2,
PCDH1, PCTP, PDZD7, PGPEP1, PHYHIP, PIK3CD, PIM1, PLAT, PLPPR4, PMEL, POLR1D, PPARA, PPARGC1A, PPFIA4, PPM1J, PPP1R15A, PRKCD, PRX, PTPRN, RAB11FIP5, RAB29, RAB31, RAB37, RAB3A, RAB6B,
RACK1, RASD2, RASSF4, RENBP, RGS10, RGS9, RP11-444E17.6, RP11-61L23.2, RTBDN, RUNDC3A, SCG2, SCRT1, SCUBE1, SELENOW, SEMA6C, SEPTIN4, SEZ6L, SGSM1, SIDT2, SIRT2, SLC12A7, SLC12A8, SLC17A7, SLC25A42, SLC26A11,
SLC2A12, SLC2A4, SLC7A14, SLC8A2, SLC9A9, SMAD6, SNCB, SNHG32, SORBS3, SPATS1, STAC2, STARD5, STIM1, STON1, SUSD4, SYN1, SYN2, SYNGR1, SYT13, SYT7, SYTL3, TAC3, TANC2, TBC1D8, TEX19,
TKT, TMC6, TMCC2, TMEM176A, TMEM176B, TMEM205, TMEM63B, TMEM86A, TOM1L2, TPPP, TRIP10, TSPAN9, TXNIP, UAP1L1, USP35, VAMP2, VAT1, VIPR2, VWA5B2, WSCD1, XYLT1, YPEL2, YPEL3, ZNF581, ZNF862

Down-regulated or lower (250):
ACAT2, ALYREF, ANLN, ANP32E, ARHGAP11A, ASF1B, ASPM, ATAD2, AURKB, BAZ1A, BCAT1, BGN, BIRC5, BLM, BRCA1, BRI3BP, BRIP1, BUB1B, CAD, CCNA2, CCNB1, CCNB2, CCNE2, CDC25A, CDC45,
CDC6, CDCA5, CDCA7, CDK1, CDK2AP1, CENPH, CENPI, CENPK, CENPO, CEP152, CEP55, CHAF1A, CHD1L, CHEK1, CIP2A, CKAP2L, CKS1B, CKS2, CLSPN, CMKLR2, CPAP, CTPS1, CTSC, CYB561, DBF4,
DDIAS, DDIT4, DEK, DEPDC1B, DHCR24, DHFR, DIAPH3, DLGAP5, DNA2, DNMT1, DPF1, DPP3, DSCC1, DSN1, DTL, DTYMK, E2F1, E2F2, E2F8, ECT2, ENC1, ESCO2, ESPL1, EXO1, FADS1,
FADS2, FANCD2, FANCI, FBLN1, FBN2, FEN1, FIRRM, FKBP5, FLRT3, FOXM1, G6PC3, GEN1, GGH, GINS1, GTF3C6, GTSE1, H2AZ1, HELLS, HJURP, HMGB1, HMGB3, HMGCR, HMGCS1, HMGN2, HMMR,
HNRNPDL, IDI1, INSIG1, INTS7, IQGAP3, ITPR2, JAM2, KIF11, KIF14, KIF15, KIF18B, KIF20A, KIF20B, KIF22, KIF23, KIF2C, KIF4A, KIFC1, KNL1, KNTC1, LDLR, LIG1, LIN9, LMNB1, LRP8,
LRR1, MAD2L1, MARVELD1, MASTL, MCM10, MCM2, MCM3, MCM4, MCM5, MCM6, MCM8, MELK, MFAP4, MIS18BP1, MKI67, MPDU1, MSMO1, MTHFD2, MYBL2, NCAPD3, NCAPG, NCAPG2, NCAPH, NEMP1, NETO2,
NUCKS1, NUDT15, NUF2, NUSAP1, OXCT1, PARP2, PBK, PCLAF, PCNA, PDIA4, PFAS, PHF19, PIGW, PIMREG, PLK4, PMF1, POGLUT3, POLA2, POLD3, POLE, POLE2, POLQ, PON2, PRC1, PRDX3,
PSAT1, RACGAP1, RAD18, RAD51, RAD51AP1, RBBP8, RCC1, RCN1, RFC2, RFC3, RFC4, RFC5, RGS8, RNASEH2A, RND3, RNF112, RPL22L1, RRM1, RRM2, RTKN2, SACK1D, SCD, SEMA5B, SEPHS1, SERPINF1,
SERPINH1, SGO2, SHCBP1, SKA3, SLC5A6, SLC7A5, SLCO4A1, SLF1, SMC1A, SMC4, SPAG5, SPC24, SQLE, SRP9, SRSF3, STIL, SUSD1, SUSD5, TACC3, TCF19, TFRC, TIMELESS, TK1, TM4SF1, TMEM237,
TMEM97, TMPO, TNC, TOP2A, TP53, TPM4, TPX2, TRIP13, TTK, TUBA1A, TUBA1B, TUBB, TUBB4B, TYMS, UCP2, UHRF1, URB2, UTP20, WDHD1, WDR62, WDR76, ZGRF1, ZNF367, ZWILCH, ZWINT
